Gene set: Phenelzine-27 mg/kg in Water-Rat-Brain-3d
Species: Rattus norvegicus
Database: Enrichr library DrugMatrix
Set type: genes differentially expressed in rat or human cells and tissues after a compound
Resource: https://ntp.niehs.nih.gov/drugmatrix/

Up-regulated or higher (285):
Abcc1, Acly, Adnp, Auh, Akt1, Aldoc, Ank2, Ankrd13c, Ankrd46, Apln, Aqp4, Arf4, Arhgap21, Arhgap39, Arl2bp, Arl6ip5, Arl8b, Armcx2, Astn1, Atad1, Atp5f1c, Atp5mc3, Atp5mf, Atp5pb, Atp5po,
Atp6ap2, Bcas1, Bex3, Brk1, Brox, Bsn, Btbd3, C17h6orf62-ps1, C19h1orf198, C1qbp, Calm2, Calm3, Camk2b, Camta2, Cbln1, Cbs, Ccdc136, Ccdc47, Cd63, Cd74, Cdipt, Chd4, Clta, Cltc, Cnksr2,
Cnn3, Cnot10, Cox5a, Cpeb4, Cryab, Cspg5, Cxxc5, Cycs, Dab2ip, Dbndd2, Dennd5a, Dnaaf9, Dstn, Dusp7, Dync1i2, Dync1li2, Dyrk2, Ece1, Echdc1, Eef1b2, Eef1g, Eif2s1, Eif2s2, Eif4a1, Eif4g2,
Eif5, Ergic1, Etnk1, Ewsr1, Exosc4, Ezr, Fabp7, Fads1, Fam107a, Fam237a, Fam91a1, Fbxw11, Fbxw5, Fez1, Fgfr2, Fos, Gabarap, Gabbr1, Galnt16, Git1, Glcci1, Glmp, Gnao1, Golga4, Gpr37l1,
Grm3, Hadhb, Has2, Hectd1, Hmga2, Hnrnpa1, Hnrnpk, Hnrnpm, Hprt1, Hspa5, Hspe1, Igfbp2, Igfbp5, Ints13, Irak1, Kank1, Khdc4, Kif2a, Kifap3, Klhl5, Klhl7, Pnp, Kmt2c, Laptm4b, Ldhb,
Lhfpl6, Lhpp, LOC100125365, LOC690109, Lrrtm1, Lsm14a, Ltap1, Ly6h, Lzts2, Map1a, Map2k1, Map3k12, Marchf6, Mat2b, Mdh1, Mfn2, Miga2, Msl1, Msl2, Mt3, Mxd4, Myh9, Napg, Ndufa5, Ndufb8,
Nedd4, Nek7, Nell1, Nisch, Nme2, Nomo1, Nop10, Npm1, Nrep, Ogt, Osgep, Pcsk1n, Pfdn2, Pgam1, Pgk1, Pgm2l1, Phb2, Pip5k1c, Pitpnb, Plcb1, Poglut3, Popdc2, Ppfibp1, Ppp1r3c, Ppp1r9b,
Ppp3r1, Prdx2, Prex1, Prickle1, Psat1, Ptcd3, Ptgds, Ptgr2, Pts, Purg, Rab11a, Rab21, Rab6a, Rapgef4, Rbm10, Rdh14, Rfk, RGD1561181, Rims1, Rmdn3, Rmnd5a, Rnase4, Rnf10, Rnf112, Rpl10,
Rpl10a, Rpl23, Rpl32, Rpl35a, Rpl39, Rps17, Rps19, Rps20, Rps3a, Rps7-ps20, Rpsa, Rtn4, S100a16, Scg5, Schip1, Scn1a, Scn1b, Scn3b, Sec11c, Selenom, Selenow, Septin2, Serpini1, Sesn1, Shank3,
Slc12a5, Slc25a3, Slc25a4, Slc38a2, Slc39a10, Slc3a2, Slc6a1, Slu7, Sncb, Snrpel1, Snx3, Son, Spag9, Sparcl1, Spats2l, Spred2, Sptbn1, Sptbn2, Srsf11, Stt3b, Sympk, Syne1, Synj1, Syt4, Tbce,
Tcp1, Tfrc, Tgoln2, Timcc, Tmed10, Tmem50a, Tmem50b, Tmem59l, Tmem65, Tprg1l, Tpt1, Trak1, Trappc10, Trappc13, Tsen34, Ttyh3, Tuba1b, Tubb4b, Ube2b, Uqcrh, Use1, Usp14, Usp33, Vegfa, Vmp1,
Vsnl1, Wbp2, Wdr13, Wipf1, Ybx3, Ywhae, Zcchc7, Zfp180, Zfp330, Zwint

Down-regulated or lower (315):
Acsl3, Acsl4, Acta2, Adora2a, Adora3, Akr1a1, Alas1, Alcam, Amfr, Anapc11, Anapc2, Ankmy2, Ap2m1, Apoe, Araf, Armcx3, Arpc1a, Arpin, Atp1a3, Atp2b1, Atp5f1a, Atp5mc1, Atp6v0b, Atp6v0e2, Atp6v1a,
Atp6v1c1, Atrx, B3galnt1, Babam2, Baiap2, Banf1, Bcas2, Bcr, Bin1, Bmpr2, Bri3, Btf3, C18h18orf32, C1qb, Cabp1, Cacnb3, Camk2n1, Capn15, Cbx6, Ccn3, Ccng1, Cdc42, Cdc50a, Chmp5, Chtopl1,
Cldn11, Clu, Cnp, Cnpy3, Cope, Copz1, Coro7, Cox14, Cox17, Cox7a2l, Cox7b, Cplx2, Crym, Csde1, Cstpp1, Ctbp1, Ctss, Ctxn1, Cx3cl1, Cyp51, Ddi2, Ddn, Ddx24, Ddx6, Degs1,
Dkk3, Dync1i1, Dynll1, Eif3a, Faap24, Faim2, Fam76a, Fbxo11, Fcf1, Fhl1, Fkbp1a, Fth1, G3bp2, Gap43, Gapvd1, Gars1, Gda, Ghdc, Glod5, Glul, Gnai1, Gnb1, Gng13, Gng3, Golga7,
Gpc1, Gpm6a, Gpm6b, Gpr88, Gria2, Grik5, Grin1, Gsta2, Gstp1, Gstt3, Guk1, Hcfc1r1, Hdac11, Hpca, Hpcal4, Hrg, Hspa8, Htra1, Ibsp, Idh3g, Immt, Impact, Itih3, Katnbl1, Kcna2,
Kcnab1, Kctd1, Kdm5b, Kifbp, Klc1, Klf9, Lage3, Lamp1, Ldha, Ldhal1, Lmbrd1, LOC685548, Lrp1, Lrrc7, Mal2, Manbal, Map1b, Map2k5, Mapk1, Marcks, Marcksl1, Mbp, Med1, Meg3, Megf8,
Mfge8, Mgat4b, Mgll, Mmp2, Mob4, Mobp, Mpc1, Mpp1, Mrps25, Mrps35, Mrps5, Mtpn, Myo9b, Ncald, Ncdn, Ndfip1, Ndrg4, Ndufb10, Ndufb5, Necap1, Negr1, Nell2, Ngrn, Nipsnap1, Nit1,
Nlgn2, Nnat, Nptxr, Npy, Nsf, Nsmf, Ntm, Nudt16l1, Nudt3, Ola1, Olig1, Pabir1, Pacc1, Papss1, Park7, Pcp4l1, Pde10a, Pecr, Penk, Pex2, Pgrmc1, Phldb1, Phyhip, Pkig, Pld2,
Plekhb1, Plk2, Plpp3, Pmm2, Pmvk, Ppa1, Ppm1b, Ppp1cc, Ppp1r12c, Ppp1r1b, Ppp2r1b, Ppp3ca, Ppp4r3a, Prelid1, Psma6, Psmb3, Psmb7, Psmd11, Psmd6, Pth2r, Plp1, Ptn, Ptprj, Puf60, Rab11b,
Rab26, Rab3a, Rabl6, Ramp1, Ran, Rasl10b, Rbbp7, Reps1, RGD1563521, Rgs4, Rnd2, Rpl12, Rpl6, Rraga, Rrp7a, Rtn1, S100b, Sae1, Samm50, Sc5d, Sccpdh, Scd2, Scn4a, Selenof, Selenop,
Sert1, Sh3bgrl3, Sike1, Slc17a7, Slc30a9, Slc4a4, Smad5, Smarce1, Smim48, Snn, Snw1, Sorbs2, Sparc, Spcs3, Spop, Srsf5, Sst, St3gal5, Stmn1, Stmn2, Stmn3, Strn, Stx1b, Sub1, Sumo3,
Syt11, Syt5, Tac1, Tacr1, Taldo1, Tbca, Timm13, Tle5, Tmbim6, Tmcc2, Tmem222, Tmem256, Tmem38a, Tmem41a, Tmem80, Tnfsf12, Tollip, Tomm22, Tppp3, Trappc2, Trappc2l, Tsc22d1, Tspyl4, Tubb5, Txndc15,
Tyro3, Ubl3, Uqcc2, Usp5, Vdac2, Vps25, Wdfy1, Wipf3, Ypel3, Ywhag, Ywhah, Zeb1, Zfand6, Zfhx4, Zranb2
